Organism: Homo sapiens
Source: Enrichr library LINCS L1000 Chem Pert
Set type: genes differentially expressed after treatment with a drug or compound
Resource: https://clue.io/

Up-regulated or higher (106):
- AGGF1 (angiogenic factor with G-patch and FHA domains 1)
- AKR1C1 (aldo-keto reductase family 1 member C1)
- AKR1C2 (aldo-keto reductase family 1 member C2)
- ALMS1 (ALMS1 centrosome and basal body associated protein)
- AOC4P (amine oxidase copper containing 4, pseudogene)
- AOPEP (aminopeptidase O (putative))
- APEH (acylaminoacyl-peptide hydrolase)
- AQP1 (aquaporin 1 (Colton blood group))
- ARHGAP25 (Rho GTPase activating protein 25)
- ARHGAP35 (Rho GTPase activating protein 35)
- ARHGEF6 (Rac/Cdc42 guanine nucleotide exchange factor 6)
- ARID4B (AT-rich interaction domain 4B)
- ASRGL1 (asparaginase and isoaspartyl peptidase 1)
- ATF1 (activating transcription factor 1)
- ATP1A1 (ATPase Na+/K+ transporting subunit alpha 1)
- ATP2C1 (ATPase secretory pathway Ca2+ transporting 1)
- ATXN10 (ataxin 10)
- AURKA (aurora kinase A)
- B4GALT4 (beta-1,4-galactosyltransferase 4)
- BAHCC1 (BAH domain and coiled-coil containing 1)
- BCR (BCR activator of RhoGEF and GTPase)
- BHMT (betaine--homocysteine S-methyltransferase)
- BICD2 (BICD cargo adaptor 2)
- BSPRY (B-box and SPRY domain containing)
- C5 (complement C5)
- CAV1 (caveolin 1)
- CCL25 (C-C motif chemokine ligand 25)
- CCND1 (cyclin D1)
- CD44 (CD44 molecule (IN blood group))
- CDADC1 (cytidine and dCMP deaminase domain containing 1)
- CDH4 (cadherin 4)
- CENPC (centromere protein C)
- CEP83 (centrosomal protein 83)
- CHMP1B (charged multivesicular body protein 1B)
- CHMP6 (charged multivesicular body protein 6)
- CLDN7 (claudin 7)
- CMC2 (C-X9-C motif containing 2)
- CNMD (chondromodulin)
- CNPY2 (canopy FGF signaling regulator 2)
- CNTN1 (contactin 1)
- COL11A2 (collagen type XI alpha 2 chain)
- COL1A1 (collagen type I alpha 1 chain)
- CST8 (cystatin 8)
- CTBP1 (C-terminal binding protein 1)
- CYP3A43 (cytochrome P450 family 3 subfamily A member 43)
- DBH (dopamine beta-hydroxylase)
- DDX19A (DEAD-box helicase 19A)
- DICER1 (dicer 1, ribonuclease III)
- DIPK2B (divergent protein kinase domain 2B)
- DVL1 (dishevelled segment polarity protein 1)
- E2F2 (E2F transcription factor 2)
- EHD1 (EH domain containing 1)
- EIF1AX (eukaryotic translation initiation factor 1A X-linked)
- EMC7 (ER membrane protein complex subunit 7)
- EML3 (EMAP like 3)
- EN1 (engrailed homeobox 1)
- EPB41L3 (erythrocyte membrane protein band 4.1 like 3)
- EPN2 (epsin 2)
- ESR1 (estrogen receptor 1)
- FAM149B1 (family with sequence similarity 149 member B1)
- FNBP1 (formin binding protein 1)
- FOXRED2 (FAD dependent oxidoreductase domain containing 2)
- FXYD5 (FXYD domain containing ion transport regulator 5)
- GLP2R (glucagon like peptide 2 receptor)
- GYS1 (glycogen synthase 1)
- GZMA (granzyme A)
- HLA-B (major histocompatibility complex, class I, B)
- HNF4G (hepatocyte nuclear factor 4 gamma)
- HNRNPH3 (heterogeneous nuclear ribonucleoprotein H3)
- HOMER2 (homer scaffold protein 2)
- HSP90B1 (heat shock protein 90 beta family member 1)
- HSPH1 (heat shock protein family H (Hsp110) member 1)
- IGHM (immunoglobulin heavy constant mu)
- JPT2 (Jupiter microtubule associated homolog 2)
- KAT6A (lysine acetyltransferase 6A)
- KIF18B (kinesin family member 18B)
- KLHL21 (kelch like family member 21)
- LLPH (LLP homolog, long-term synaptic facilitation factor)
- MAP2K2 (mitogen-activated protein kinase kinase 2)
- MELK (maternal embryonic leucine zipper kinase)
- MTMR7 (myotubularin related protein 7)
- NCR3 (natural cytotoxicity triggering receptor 3)
- NFE2L2 (NFE2 like bZIP transcription factor 2)
- NOS3 (nitric oxide synthase 3)
- NPRL2 (NPR2 like, GATOR1 complex subunit)
- NREP (neuronal regeneration related protein)
- PHGDH (phosphoglycerate dehydrogenase)
- PHKB (phosphorylase kinase regulatory subunit beta)
- POLE2 (DNA polymerase epsilon 2, accessory subunit)
- PSIP1 (PC4 and SRSF1 interacting protein 1)
- PTK2B (protein tyrosine kinase 2 beta)
- PTMA (prothymosin alpha)
- REX1BD (required for excision 1-B domain containing)
- RITA1 (RBPJ interacting and tubulin associated 1)
- RNGTT (RNA guanylyltransferase and 5'-phosphatase)
- SMC1A (structural maintenance of chromosomes 1A)
- SMNDC1 (survival motor neuron domain containing 1)
- SSBP2 (single stranded DNA binding protein 2)
- SYNGR3 (synaptogyrin 3)
- TOR4A (torsin family 4 member A)
- TRAPPC3 (trafficking protein particle complex subunit 3)
- UBE3B (ubiquitin protein ligase E3B)
- UBQLN2 (ubiquilin 2)
- UTP25 (UTP25 small subunit processome component)
- VWA7 (von Willebrand factor A domain containing 7)
- ZNF586 (zinc finger protein 586)

Down-regulated or lower (73):
EI24, CA12, GNAT1, CBFA2T2, FGFR1, PPP1CA, EPM2A, CLTA, NRTN, CR2, CDC20, CACYBP, NAXD, IPPK, DSG2, ATXN2, ZNF10, C14orf93, FMO5, WSB1, CIAPIN1, HAUS7, GNG5, KIAA0509, ZMYM2,
SYNRG, SHC1, IDUA, ARHGAP28, LHX2, ATP6V0A2, CDK2, CHRNE, CFAP45, JMJD7, HPCAL4, PSTPIP1, ELAVL4, IFT81, GFAP, DNAH3, GNL3L, PAK4, USP14, SQSTM1, KBTBD11, CYP1A1, IL1R1, NRSN2, CCL8,
ABCC6, NALF2, BATF, TENT4A, MSH6, ANAPC5, DUSP7, DNAJC9, GHR, CDK2AP1, TCP11L1, MFSD1, NOTCH1, ICAM3, CCL18, LIMCH1, SPP1, COPE, CDKL3, CIZ1, CCDC7, BBS10, CDS2

Set: CPC015 ASC 24H-fenretinide-10.0
